# CPC019 MCF7 6H-BRD-K06405410-10.0

Organism: Homo sapiens
Source: Enrichr library LINCS L1000 Chem Pert
Set type: genes differentially expressed after treatment with a drug or compound
Resource: https://clue.io/

Up-regulated or higher (71):
AAK1 ABI2 ADAR ADCYAP1 ADH5 ALDH18A1 ARHGAP28 ASB4 ASRGL1 ASS1 ATF4 ATN1 ATP2A3 B4GALT7 BCL10 BDKRB2 BTBD2 BTBD7 C2CD5 C5 CA12 CA14 CACYBP CAPRIN1 CBFA2T2
CDC20 CDH3 CEP76 CFLAR CIB2 COPZ2 CREB1 CTNNAL1 CYLD DDR2 DNTTIP2 DPF2 DTL EIF1AX EIF4B ERG FAM53B GABBR2 GHR GLUD2 GNAI2 GNL3L GOLGA2 GPN2 HCCS
HSD17B11 ITGA4 KDELR2 LOXL1 MAIP1 MAP4K5 MVB12B NAXD NMT1 NOTCH1 NPAS2 NVL ODAD2 PNOC PPP1R9A PTK2B SLC27A3 SMNDC1 TRIM13 XK ZNF862

Down-regulated or lower (44):
ABHD2, ACTB, ALOX5, ASGR1, ASIC2, ATG9A, ATP2B3, BMAL1, CALM1, CAT, CDK10, CEP57, CMA1, COG7, CPOX, CREB3L1, CSNK1A1, DIMT1, ECEL1, EHD2, ESRP2, HFE, HLA-DMA, IFNA2, ISL1,
ITGA2B, ITM2B, ITSN1, KIF18B, PDE4DIP, PKLR, PLEKHH3, RAB11FIP2, RASGRF1, RPL18, RTF2, SOX11, ST7, TCTN3, TMCO1, TUBB6, ZNF451, ZXDB, ZXDC
